Organism: Homo sapiens
Source: Harmonizome dataset LINCS L1000 CMAP CRISPR Knockout Consensus Signatures
Set type: gene perturbation
Association: gene-gene associations by differential expression of gene A following perturbation of gene B
Measurement: gene expression by L1000 assay

Increased expression (249):
LCP1, S100A10, CA12, CXCL8, IGFBP2, MT1E, ASS1, HSPA1A, FABP5, SAT1, CA2, CRABP1, MT1X, FABP4, CHI3L2, ISG20, ANXA2P2, MT1G, TNFSF10, RETREG1, MT1HL1, BTG1, CAST, LRRN3, MT1F,
CSRP2, MT1H, TAGLN2, TUBB2A, CTSC, ANXA2, GPR137B, SRPX, EFNA1, RAB29, PAPSS2, TFPI2, MVP, ABLIM1, ISG15, CHRDL1, PRKCA, NES, TPD52L1, TRIM14, HSPE1, GNAS, SKIC8, EFEMP1, BEX3,
TNFAIP3, SLC2A5, GABRP, CAPG, PMAIP1, MYBPC1, CHN1, ARID4A, EEF1A2, SLC35G2, GAL, NIBAN1, HSPD1, LUM, CXCL2, IKBKE, RAB9A, LINC00623, TNNC1, MMP1, TFRC, HNMT, CHRNA1, MXI1, C3,
ARL6IP5, ANXA1, HEY1, TOR1A, MDFIC, CD58, CD44, TMEM100, ADM, MREG, GCH1, ATF3, HSPA8, BPHL, FCGBP, GAP43, ABCA8, TUBB6, SLC6A15, MRPS30, GATA3, PLAT, IFIT1, ITGB1BP1, EIF2S3,
GUCY2C, MX1, MEOX2, PTHLH, BMP2, MKNK1, BTG3, CXCL1, JUNB, NFKBIA, DNAJB1, ADGRE1, ZNF277, SCGB1A1, KRCC1, PLAUR, NRCAM, BDH2, DLX2, EDEM3, SUCLG2, SYBU, CALR, UCP2, CYBA,
ABHD17B, PRKAR2B, LAMP3, CNOT4, PLK1, MATN2, HSP90AA1, GSPT2, TSPAN3, KLF4, HSPB1, GYPC, SP100, RRAS2, NDUFB5, IL15, TSPO, NELL2, SGK1, MMP10, H2BC12, MAGEA3, MAP1LC3B, ADH1B, CRABP2,
SLN, MEN1, VASH2, PIK3IP1, FLT3, LEFTY1, TPBG, OXTR, XPO7, LGALS3, TCTN2, AKAP12, MT2A, COCH, MAN1C1, MARCHF3, MLLT11, RAB38, HLA-DRA, LOX, DAXX, IL17RB, PRAME, IL32, SERPINA3,
SLC26A3, TOX, IKZF1, DDX11, PFKFB3, DNAJB9, CLU, ME2, MSX1, IER2, NETO2, TXN, HEXB, CXCL5, ATP6V1G1, SERPINB9, SPRR3, ARPC2, NXT2, SLC75A1, DNAJB2, ARHGEF6, ADIPOQ, DSE, SQOR,
IFI6, IFI30, VAV3, ADORA2B, PROCR, GFPT2, PLAAT3, TBC1D15, PIGP, CARMIL1, PNMA2, RGS2, CASP7, SEMA3C, TIMM22, GRN, NRIP1, CRK, DRAM1, MXRA7, H2AC25, AHNAK, CCL20, CNTN1, NDFIP1,
PCOLCE2, PDE3B, POT1, ELOVL2, SYNM, KRT20, AKAP7, RNF139, NKX3-1, CHMP5, ARPC1B, ID3, CX3CR1, RBM34, S100B, AMACR, EIF2S2, PPARG, KCNMB4, HSPH1, YIPF5, IL6, CXCL6, PBX3

Decreased expression (249):
TPSAB1, CEACAM6, CXCL9, BAMBI, DYNLL1, KRT7, AREG, TIMP3, KAZN, GNA11, CCDC92, S100P, AEBP1, EFNB2, PER3, PRG2, ADGRF5, KANK2, CDH11, TAGLN, AGR2, COL6A3, NID2, CNPY3, COG7,
IGFBP5, RCAN2, CHST15, COL15A1, DDAH1, PLXNB2, EPCAM, MTA1, DEFA4, UBR4, PER2, ST18, NR2F1, TNS1, ELN, MAP7, NOTCH3, PLXNC1, SKIC2, P2RY13, DVL1, MPRIP, SPINT2, RERE, TRIB2,
CRISPLD2, MGAM, RAPSN, TSC2, CTPS1, PLN, TXLNA, SRRM2, NOTCH1, PLVAP, LDOC1, COL5A1, ZSCAN18, SPRY1, LGR4, GPX3, ARID1A, IGLL1, SLC37A4, DYNC1H1, ID4, SSBP2, CRISP3, TLE2, FUT8,
PIP5K1C, SPARCL1, NPIPB3, PRKCB, GRAMD4, KRT19, SEC16A, GPX2, ARG1, CHMP6, PDGFRB, PACS2, CCNF, CDC42BPB, PPP1R3C, ENC1, VARS1, MYH11, SIDT2, CST6, COMP, TNS3, CDH1, FGG, SMG7,
PI4KA, PEG10, LOXL1, CDC42EP3, ERBB2, CXCL11, MICAL2, TCF4, TPD52L2, JUP, CTNND1, BMI1, IGFBP4, BAG6, ANKRD17, CYP4F3, IDO1, CERK, RCOR1, VCL, ABCB6, SKAP2, RTN1, ANGPTL2, TACC1,
ARPP19, BGN, BCR, NUMA1, TRIM44, RGS5, CEACAM8, MYO5C, MEA1, THY1, VWF, HSPG2, COL6A2, CDK11A, SDC3, RTN3, PRKCZ, STK38, APOLD1, COL1A2, DGS2, TGFB1I1, MN1, TRRAP, A2M,
USP22, ALDH3A1, SVIL, PRPF8, CCNA2, C5, SEC31A, PSMF1, TIMM17B, SPEN, CSF2RB, ATP2A3, NDNF, MEST, KDM3B, SCGN, PFKL, LAMB2, PHF1, NR4A1, ABCC10, ITGA2B, KPNA6, FAAH, KDR,
NPR3, UBR7, CRIP2, DYSF, NSD2, TRIM28, EHMT2, CCNB1, MSANTD2, BCL2L1, PKP4, CLSTN1, DENND4B, KIF18B, CUL7, CAMP, SRRT, WFS1, SMTN, PRSS8, CNN1, CXCL10, CLC, LPAR2, NOVA1,
TECPR2, LCN2, ESRP2, WDR6, YY1AP1, PPP1R10, ITGA8, CCND2, GAPDH, ABCF1, MAZ, PDXDC1, LBH, VPS28, CROCCP2, QPCT, PGD, NXN, CBX5, ZNF318, CTSH, PLPP3, CD320, EPHA2, ZFP36L1,
MXRA8, GZMB, PRRC2A, CLEC7A, SRF, NELL1, COPG1, EGFL7, HNRNPH2, MAPK1, WNT5B, FARP1, COL4A3, INTS1, RASA1, ABCC5, BTK, NME4, LAMA5, MLXIP, ICAM2, AKT1, CD40, PRUNE2

Gene list: SLC29A1
solute carrier family 29 (equilibrative nucleoside transporter), member 1. This gene is a member of the equilibrative nucleoside transporter family. The gene encodes a transmembrane glycoprotein that localizes to the plasma and mitochondrial membranes and mediates the cellular uptake of nucleosides from the surrounding medium. The protein is categorized as an equilibrative (as opposed to concentrative) transporter that is sensitive to inhibition by nitrobenzylthioinosine (NBMPR). Nucleoside transporters are required for nucleotide synthesis in cells that lack de novo nucleoside synthesis pathways, and are also necessary for the uptake of cytotoxic nucleosides used for cancer and viral chemotherapies. Multiple alternatively spliced variants, encoding the same protein, have been found for this gene. [provided by RefSeq, Jul 2008] (NCBI Entrez Gene Database, 2030)
Link: https://ncbi.nlm.nih.gov/gene/2030
